LJP006 MCF10A 24H-PD-0325901-0.37
Homo sapiens, Enrichr library LINCS L1000 Chem Pert

Set type: genes differentially expressed after treatment with a drug or compound
Resource: https://clue.io/

Up-regulated or higher (139):
SERPINA3 VTCN1 IFI44L TM7SF2 PDGFD RASSF2 RAB40B CLU ITGAV PNRC1 IGFBP3 DDR1 CXADR MMP1 SERPINF1 PON2 BLVRB TUBA1A PTN PDCD4 GAS1 S100A4 RAB9A IFI6 COL1A1
TENT5A TRIM29 DNAJB2 PTGS1 LAMP2 BCL6 FEZ1 SH3YL1 SOX4 DEFB1 GM2A KYNU MFAP5 C1S BIRC3 CP ORAI3 RGS2 GPNMB TPM1 LCN2 SCPEP1 LEPROT WBP1L STOM
TNS1 SULT1A1 ALDH2 TCEAL1 S100A9 C1RL RGS1 FBLN1 LGALS3BP MEIS1 PRKAR2B JUP LGALS3 HBB VWA5A IDH1 CBLB SCD RARRES2 ARL6IP5 GSTM3 MXRA5 JAG1 IL1B ASS1
SYBU IFIT1 C3 KRT19 CFD MME CD9 NDRG1 TRIM22 AKR1C1 TMT1A HCAR3 HSPB8 FAXDC2 TNFAIP3 SYNE2 ANXA4 AHNAK WFDC2 FHL1 GRN GABARAPL1 CAPN1 MUC1 NEBL
IFI27 KLF4 CRYAB SEL1L3 OPTN ADIRF GLUL PRDX2 PBXIP1 IFITM1 AKR1C2 MXI1 ISG15 SMPDL3A H2AC6 CFB MYL9 DCN BNIP3L PYCARD NUPR1 SCNN1A YPEL5 SH3BGRL GSN
ACKR3 TCEAL4 DUSP10 RARRES1 BTG1 MMP7 SPINT1 TSC22D3 PGGHG ATP2B4 NR3C1 MATN2 PROM1 SOD2

Down-regulated or lower (164):
CDC25A EXO1 DBF4 TMPO FOSL1 PLK1 SPRY2 EGR3 HBEGF PHLDA1 CKS1B COTL1 DEPDC1 CENPA KIF14 KIF4A HMGA2 MALL DUSP5 RAC2 TSPAN8 AURKB BIRC5 DUSP6 TDP1
NCAPG2 ETV1 MKI67 MCM2 MCM10 FANCG TUBB4B MCM5 DDX39A CENPU ATAD2 AREG STX1A TACC3 ANP32E CDK1 NUSAP1 PSMC3IP CDC6 MCM7 VRK1 CCNA2 KIF18B KIF11 ANP32B
GINS1 ELP5 SERPINE2 CSE1L PTTG1 SMC2 LBR ESPL1 PBK BUB1 TIPIN FOXM1 POLE2 STMN1 NDC80 KIF20A TOP2A RRM1 UPP1 LMNB2 LMNB1 UBE2C FEN1 PHLDA2 FANCI
SUV39H1 CDC45 STEAP1 RFC3 DUSP4 EXT1 MCM6 NEIL3 MCM3 HJURP UBE2S ITGB5 NCAPG NCAPH ANPEP PRIM1 CCNF MAD2L1 NSD2 RRM2 SPC25 GTSE1 SYNJ2 TTK CENPF
ANO1 UAP1 APOBEC3B TPX2 MCM4 IER3 CCNE2 TYMS DHFR RFC2 CCN1 DONSON LIG1 EXOSC9 ZWINT AURKA CDCA3 ASF1B ODC1 SLC20A1 PLK4 NAV3 IL13RA2 PHGDH SMC4
RFC5 NT5E GINS2 CKS2 ELOVL2 PRC1 RFC4 FKBP11 STEAP1B HMGB2 ASPM HMMR MELK SHCBP1 DTL MLPH EIF4EBP1 CDC20 DLGAP5 DUSP2 USP1 RACGAP1 YKT6 RANBP1 CENPN
CDCA8 SRM CDKN3 MSH6 EGR1 NEK2 NETO2 RANGAP1 PCLAF CEP55 TRIP13 ETV5 TMEM97 BRCA1
